Organism: Homo sapiens
Source: Enrichr library LINCS L1000 Chem Pert
Set type: genes differentially expressed after treatment with a drug or compound
Resource: https://clue.io/

Up-regulated or higher (85):
- AGR2 (anterior gradient 2, protein disulphide isomerase family member)
- AHR (aryl hydrocarbon receptor)
- ALDH3A1 (aldehyde dehydrogenase 3 family member A1)
- AMIGO2 (adhesion molecule with Ig like domain 2)
- ARMCX2 (armadillo repeat containing X-linked 2)
- ASNS (asparagine synthetase (glutamine-hydrolyzing))
- ASPH (aspartate beta-hydroxylase)
- ASS1 (argininosuccinate synthase 1)
- ATP2A2 (ATPase sarcoplasmic/endoplasmic reticulum Ca2+ transporting 2)
- BAD (BCL2 associated agonist of cell death)
- CADM1 (cell adhesion molecule 1)
- CARS1 (cysteinyl-tRNA synthetase 1)
- CCPG1 (cell cycle progression 1)
- CD55 (CD55 molecule (Cromer blood group))
- CKAP4 (cytoskeleton associated protein 4)
- CLEC7A (C-type lectin domain containing 7A)
- CLIC4 (CLIC family member 4)
- COPA (coat protein complex I subunit alpha)
- CRABP1 (cellular retinoic acid binding protein 1)
- CRISP3 (cysteine rich secretory protein 3)
- CYB561 (cytochrome b561)
- CYP1A1 (cytochrome P450 family 1 subfamily A member 1)
- DDIT3 (DNA damage inducible transcript 3)
- DDIT4 (DNA damage inducible transcript 4)
- DLK1 (delta like non-canonical Notch ligand 1)
- DNAJB9 (DnaJ heat shock protein family (Hsp40) member B9)
- EDEM1 (ER degradation enhancing alpha-mannosidase like protein 1)
- EIF2AK3 (eukaryotic translation initiation factor 2 alpha kinase 3)
- EIF4EBP1 (eukaryotic translation initiation factor 4E binding protein 1)
- FBN2 (fibrillin 2)
- FGFR2 (fibroblast growth factor receptor 2)
- FKBP11 (FKBP prolyl isomerase 11)
- FN1 (fibronectin 1)
- GFPT1 (glutamine--fructose-6-phosphate transaminase 1)
- GLRX (glutaredoxin)
- GOLGA4 (golgin A4)
- GPX2 (glutathione peroxidase 2)
- GULP1 (GULP PTB domain containing engulfment adaptor 1)
- GUSBP3 (GUSB pseudogene 3)
- HERPUD1 (homocysteine inducible ER protein with ubiquitin like domain 1)
- HPGD (15-hydroxyprostaglandin dehydrogenase)
- HSP90B1 (heat shock protein 90 beta family member 1)
- HSPA13 (heat shock protein family A (Hsp70) member 13)
- LTF (lactotransferrin)
- MAN2A1 (mannosidase alpha class 2A member 1)
- MAP1B (microtubule associated protein 1B)
- MT1X (metallothionein 1X)
- MTHFD2 (methylenetetrahydrofolate dehydrogenase (NADP+ dependent) 2, methenyltetrahydrofolate cyclohydrolase)
- NUCB2 (nucleobindin 2)
- NUPR1 (nuclear protein 1, transcriptional regulator)
- P4HB (prolyl 4-hydroxylase subunit beta)
- PALLD (palladin, cytoskeletal associated protein)
- PHGDH (phosphoglycerate dehydrogenase)
- PIP (prolactin induced protein)
- PLEKHA5 (pleckstrin homology domain containing A5)
- PLEKHM1 (pleckstrin homology and RUN domain containing M1)
- PROM1 (prominin 1)
- PSAT1 (phosphoserine aminotransferase 1)
- PYCR1 (pyrroline-5-carboxylate reductase 1)
- RABAC1 (Rab acceptor 1)
- REEP5 (receptor accessory protein 5)
- RPS4Y1 (ribosomal protein S4 Y-linked 1)
- SCAND1 (SCAN domain containing 1)
- SERP1 (stress associated endoplasmic reticulum protein 1)
- SHMT2 (serine hydroxymethyltransferase 2)
- SLC1A4 (solute carrier family 1 member 4)
- SLC24A3 (solute carrier family 24 member 3)
- SLC35B1 (solute carrier family 35 member B1)
- SLC7A11 (solute carrier family 7 member 11)
- SQSTM1 (sequestosome 1)
- STC2 (stanniocalcin 2)
- TES (testin LIM domain protein)
- TFF2 (trefoil factor 2)
- TMED10 (transmembrane p24 trafficking protein 10)
- TMEM41B (transmembrane protein 41B)
- TNFSF10 (TNF superfamily member 10)
- TRAM1 (translocation associated membrane protein 1)
- TTC3 (tetratricopeptide repeat domain 3)
- TUBA1A (tubulin alpha 1a)
- TXNIP (thioredoxin interacting protein)
- WDTC1 (WD and tetratricopeptide repeats 1)
- WIPI1 (WD repeat domain, phosphoinositide interacting 1)
- WWOX (WW domain containing oxidoreductase)
- ZNF451 (zinc finger protein 451)
- ZNF652 (zinc finger protein 652)

Down-regulated or lower (28):
ANP32A, ATP1B3, CDC25B, CDC42, CTNND1, CXCL12, FLRT2, GPC3, HPRT1, ID1, ID3, ID4, IGF1R, KRT14, LAPTM4B, NID1, NR2F1, NR2F2, NUP50, PDLIM1, PODXL, PRKAR2B, PXMP2, S100A10, SERPINA5,
SLC5A3, ZBTB16, ZNF586

Gene set: LJP008 HT29 24H-ABT-737-10
